Organism: Homo sapiens
Source: Enrichr library L1000 Kinase and GPCR Perturbations
Set type: genes differentially expressed after knockdown, knockout, mutation or overexpression of the named gene
Resource: https://clue.io/

Up-regulated or higher (300):
VPS37C, LRRC23, ZC2HC1C, PRMT2, RSU1, RHPN1-AS1, N4BP1, FCN2, PRKAB2, GBX2, OR2H2, OR7C2, ZFHX2, HPS1, ARHGEF15, NRP2, HMX1, EPO, SSH3, B3GALT1, MC1R, SLC25A14, PGS1, PCSK7, SNX29P2,
G6PC2, BTBD7, ZC3H11A, FAM114A2, YIPF4, SCN8A, TAF1, TP53I11, CSNK1G1, PPARD, RBM12B-AS1, ATF5, FOXL1, PSG2, EEA1, PPP2R3A, REG1CP, HDLBP, PRDM16, VRK3, LINC01565, SRC, TTLL5, NPEPPS, POFUT2,
JAG2, MAP2K5, ASB7, LARGE1, CFAP74, ERBB3, PDC, C13ORF41, CBLB, KDM5A, TP53AIP1, KIR2DL1, CLEC1A, ITSN1, SCUBE3, TUBA1B, MYCT1, GPATCH4, REST, CFTR, ITGB3, GJA9, ADAMTS7, KTN1, MAPRE3,
FARS2, ZMYM5, DLG4, AJAP1, PRR34, H4C8, PLAAT2, NR6A1, SPTBN4, FPR2, GLP1R, BCO1, IL33R, RNF121, DNAJC28, KCNA4, ATG16L1, PDE1C, DNAI1, IFNA10, KIR2DS5, C14ORF56, VAX2, PHLDB1, ADGRE3,
ACOX1, WRNIP1, MMP19, SPAG8, PRDM9, CDKN2B, TMEM212, CRX, UBC, HCRTR2, TRGV5, B9D1, AP5Z1, SMIM2, SP4, PSG1, GFOD2, IFNA17, WDR55, TAS2R16, SCN11A, LRRC75B, ZBP1, ULK4, ZNF471,
SFRP5, LRP2BP, ATRX, BRS3, KBTBD2, DCAF13, MTCH1, MYF5, EPB41L5, NEUROD2, MAPK11, NCOA3, ATG10, RUNX1, BTG4, ONECUT1, SPIN2A, PBX2, MAGEB4, OSGIN2, MDM2, DNAJB14, RGSL1, MARK4, GTPBP10,
VSX1, TIGD6, KRTAP4-7, CNPY4, FOXO4, KLF17P1, GABARAPL3, ATP6V1D, ARID3B, ZNF155, TAS2R8, LUZP4, PNLIPRP2, DICER1, GCNT4, MTMR8, ASCL3, CHST8, FAM182B, CNPPD1, CCDC82, CARD10, ACR, NPHP1, KIR2DL2,
MED25, ENTPD7, ERC2-IT1, CELF3, TRIP11, PCDHA3, PURG, ATP1B4, ZNF235, GRIP1, YY2, BOK, TACR1, PTPRB, ZNF335, DNAI7, TNFRSF13B, ST20, TRIM15, EPHB4, NUDT7, PHF20L1, EFCAB6, KIAA0509, HOXC11,
AGRP, SLC9A5, SQSTM1, SIAH1, KLHL20, IQCK, TAAR2, VPS41, WNT6, LOC100130741, LAMA1, CATR1, PDGFB, ADORA3, DHDDS, TBX4, SENP5, ZFAND3, AAMP, ENTPD2, AIPL1, CLXN, SPEF1, FBXO22, CCDC33,
B4GALT7, ABCB11, MAP1A, NAGLU, SERPINA3, MYH14, CCNT2, PRO2012, PFDN1, CPLX2, NSD3, RPS16, GNAT1, HYDIN, SYNJ2BP, PCSK6, CRYBA1, IBA57, CASR, SCN7A, H4C4, ASMT, ZNF646, CCDC40, CHRNE,
RAVER2, H2AC15, TMEM238L, CHRNB3, DYNC1LI2, ARMC8, PCDH11X, PDE11A, TNFRSF21, WDTC1, DNAH9, SSX7, PIWIL2, NKAIN1, CT62, NOCT, SLC5A4, PCDH1, B3GALT5, PIK3C2B, CANT1, MAK, ZNF135, SIRT5, FER1L4,
DDX42, DNAI2, PECR, FABP2, HRH3, PDIA2, IL1RAPL2, ADGRD2, PPP4R2, AMELY, SP3P, ASIC3, CPS1-IT1, FAM110D, RPL23AP53, KIR2DL4, THPO, ERG, AOC4P, GPR157, RNF122, KIAA0319, MR1, ACHE, FLJ11710

Down-regulated or lower (300):
AANAT, AARS1, ACTG1, ADAM18, ADRA1B, ADRA1D, AFF3, AGBL3, AGMAT, AKT2, ARHGAP11A, ASMTL-AS1, ASPM, AVPR1A, AXIN1, BPNT1, BRCA2, BRDT, BTBD2, BTRC, CACNB1, CACNG5, CATSPERG, CBX2, CCNK,
CCR4, CCR8, CD28, CDH9, CDK1, CDK5RAP2, CDKN2A-AS1, CDKN2D, CDT1, CDX4, CDY1, CEP250, CFAP46, CLCA3P, CNOT3, CPAP, CRHR1, CXCR3, CYLC1, CYLC2, CYP2U1, DCAF1, DDX28, DDX54, DEPDC5,
DHRS7, DHX34, DLGAP2, DMC1, DOT1L, DR1, DSCC1, DSTYK, E2F1, E2F2, EDRF1, ELOA2, ELOVL6, EMX1, EPHA1, ERCC6L, FAM13C, FAM224A, FBXO24, FETUB, FGF16, FRS3, FSHR, FZR1, GABRG3,
GAPDH, GARNL3, GCK, GLE1, GNG13, GPR135, GPR21, GPR75, GPT, GRIA3, GRIK4, GRK4, GTSE1, H1-1, H2AP, H2BC15, H3C1, H4C6, H4C7, HABP4, HDAC6, HEATR1, HLA-DRB4, HMGCS1, HNF1A,
HS6ST1, IDH1, IFNA5, IGHG1, IHH, IL17A, IL2, IL3, IL4, IL9, INE1, INSRR, IRGC, ITGB1, ITGB1BP1, KANSL3, KCNA3, KCNAB2, KCNC4, KCNJ9, KCNV2, KIF20B, KIF22, KIR3DX1, KLHL35,
KLK14, KMT2D, KRT19, LATS1, LINC00837, LINC01963, LOC100287483, LOC100505870, LOC100505960, LOC100507164, LOC157562, LOC51145, LRIG2, LRRC40, MAFK, MAGEC3, MAPKAPK5-AS1, MBOAT7, MC3R, MCF2, MCF2L2, MCPH1, METTL4, MGAT5, MGC13053,
MIIP, MIR600HG, MIR622, MLEC, MLLT1, MLST8, MMP17, MORC1, MRPL19, MTMR7, MTNR1A, MTNR1B, MTOR, MTRF1L, MUSK, MYO15A, MYO3A, MYO7B, NAA80, NAG18, NEU3, NEUROG2, NFKBIB, NFYC, NGLY1,
NPAP1, NPBWR2, NPVF, NPY2R, OBSCN, OR1E1, OR1F2P, OR2B6, OR2F1, OR2F2, OR2J2, OR2J3, OR7A10, OSBPL7, OTUD7B, OXT, PACC1, PAPOLB, PAPOLG, PARP1, PARPBP, PCDH11Y, PCIF1, PCNX2, PDCD11,
PDE12, PDE6C, PDZD7, PHEX, PIN1P1, PITPNM3, PLAGL2, PLK4, POLE, POLRMT, POM121L2, POU3F3, POU6F2, PPIAL4A, PPP1R37, PRKCG, PRKG2, PRPS1L1, PSTPIP1, PTGER1, PTH, PTPRJ, PTTG2, PUS1, R3HDM1,
RAB3D, RAB40A, RAB40C, RBL1, RBM26, RERE, RFX1, RORB, RPA1, RPL23, RPL28, RPL3, RPL5, RPS28, RPS3A, RPS6, RUNX2, SAGE1, SAMD4B, SCAND2P, SCNN1D, SF3B3, SLC25A30, SLC25A31, SLC25A42,
SLC4A10, SLC8A1, SMG7-AS1, SNX29, SOX1, SPACA1, SPATA31F2P, SPINT3, SRSF8, STAMBPL1, SUV39H1, SYN3, SZT2, TACR3, TAS2R13, TDRKH, TEX28, TMEM143, TNNI3K, TNP2, TOM1L2, TRD, TRPC1, TRPC3, TRPC7,
TRPM6, TSBP1, TSKS, TSSK1B, TSSK2, TUBA3C, UNC93A, VCPIP1, WDR4, WDR62, ZBTB33, ZCCHC4, ZFR2, ZNF132, ZNF154, ZNF205-AS1, ZNF280B, ZNF343, ZNF41, ZNF440, ZNF549, ZNF614, ZNF79, ZNRF4, ZP2

Gene list: MAPK1 knockdown 96h PC3
